Organism: Homo sapiens
Source: Enrichr library LINCS L1000 Chem Pert
Set type: genes differentially expressed after treatment with a drug or compound
Resource: https://clue.io/

Up-regulated or higher (56):
SORL1, DDX3Y, MGP, SERPINA1, PCCA, STAG3, SPINK1, ERBB2, RAP2A, AUTS2, NEDD9, PLCB4, WDTC1, TCN1, LGMN, MARCKSL1, MTSS1, LY75, ALOX5AP, BAD, KLF5, SYNE2, S100P, LEFTY1, TOX3,
SLPI, LCN2, PFKL, C14orf132, ERBB3, CLCA1, ATP8A1, VAT1, CD24, KDM5D, BTG2, FGFR2, GPX3, EIF1AY, UCHL1, RTN3, USP22, BTG1, PEG10, FXYD2, FCGBP, FOXO4, IFITM1, ACKR3, DDX17,
CALML4, SHANK2, RPS4Y1, IFT57, RAB40B, CEACAM6

Down-regulated or lower (18):
MELK COL4A5 ENDOD1 DLX2 RALA GLRX2 TRIB2 EFEMP1 IER5 EZH2 CA2 PLAT APOC1 IFRD2 XIST WNT5A CD36 PDLIM1

Gene set: LJP008 HT29 24H-dasatinib-0.04
